# MASTL

Organism: Homo sapiens
Source: Harmonizome dataset CM4AI KOLF21J CRISPRi Gene Perturbation Atlas
Set type: gene perturbation
Association: gene-gene perturbation associations by differential expression of gene A following perturbation of gene B
Measurement: gene expression by RNA-seq

microtubule associated serine/threonine kinase-like. This gene encodes a microtubule-associated serine/threonine kinase. Mutations at this locus have been associated with autosomal dominant thrombocytopenia, also known as thrombocytopenia-2. Alternatively spliced transcript variants have been described for this locus. [provided by RefSeq, Feb 2010] (NCBI Entrez Gene Database, 84930)

Increased expression (303):
OR1F1, LRRC3, ASB2, RDH5, TMEM196, CYP39A1, HELZ2, SEC14L4, IQCE, MUC1, PRICKLE1, VASH1, NR1I3, CLIP4, AVPI1, MCF2, ACTRT3, GDPD5, ZNF181, H2BC12, EBF2, MYO16, NBPF26, MARCHF9, IL11RA,
SCOC, NYAP2, FAM167A, RP1L1, CAPN11, CHRNG, GIP, PI15, C1orf141, DNASE1L2, ARAP2, ARRDC2, CCDC110, TMEM229B, IZUMO2, ATP13A1, DDX47, GPR183, LTC4S, PARP10, RGPD1, GPR3, ARRDC4, ZNF582, ZNF853,
DPEP1, TOMM20L, GADL1, CACNA1I, SLC5A11, COL16A1, SGK3, LILRB3, HNRNPA1L2, TNC, OPRL1, ASPG, PGAP3, LRRC37A, CACNA1F, GUCY2D, BMP8A, RIMBP2, TRPC6, MYBPC1, ZNF816, MICALL2, HPGD, SKOR2, OR2AG1,
PCDH9, AIFM2, GHRL, SLC15A1, ALPK2, PCDHA4, CATSPERQ, RCAN1, ZNF524, CLDN16, C9orf43, ANO3, ACSL6, ACSL1, MYEOV, ZNF442, MAP6D1, REP15, VSIG1, F5, LAMA3, ARC, ELFN1, LIPT2-AS1, CIMAP1B,
H2BC8, HNRNPA1L3, PVALEF, SPDYE21, CFAP73, FNDC11, MATCAP1, JAML, C1QTNF12, ODAD4, CARMIL3, TEDC1, LEKR1, HSH2D, GGACT, SUMO4, TMEM235, GOLGA6L4, PAK4, CD44, PEX12, SLC68A1, THPO, SPDYE18, ZBTB12,
LTBP2, TNFSF13B, IFIT1, OR2A14, NHLRC4, MLANA, CSAG2, SYT11, ZBTB22, CNTN5, CNTN6, DLK1, FRK, CDKN2A, MYT1, SEMA3F, OAF, FBXW12, AWAT1, POMC, ZKSCAN1, PHYHIP, NUTM1, ANKRD61, RNFT1,
NODAL, KLF1, PRM1, TMEM61, NKX1-2, SLC6A11, PEBP4, DRD2, C2CD4D, CRHR1, TCEANC, PAMR1, BOLL, SPRN, KRT17, PHOSPHO1, APOM, DUSP28, PDCL2, NPPA, FLVCR2, SLC7A9, ITGAL, FNDC5, FNDC8,
SEMG1, COX7B2, MUC16, SYNPO, TCAP, TMPPE, SLC25A34, MYADML2, WIF1, GPR157, ZNF415, GAS2L1, ADSL, GBX1, IL18RAP, GOLGA8R, LRRC20, SEZ6L, FAT2, CTRB1, PCDH17, P2RX2, IGF1, ILDR1, OSBP2,
MAOB, OCM, SLC4A1, ZNF750, TSLIG3C, ACSBG2, XIRP2, KLHDC8A, NCR1, ART3, PRSS53, FAM110D, ZNF619, NLRP2, ATP1A4, GGN, MEIOB, ATG4A, ANXA8, PTCHD4, PM20D1, FOXO6, GPNMB, GALR2, PITX3,
GSTT2, MYL3, PFN4, GPAT2, DNAH3, NPY, IL23R, TMEM184A, RHOV, MAFF, FXYD3, SPTB, ACADS, CLCNKA, ZNF730, IL6R, RBKS, ANKRD37, ZBED8, OCSTAMP, ANKRD33, NPIPA3, CLPSL1, MFAP3L, C5AR2,
TBCC, TSHZ1, MMP28, KCNH1, GRIN2C, FAM47E, SYTL3, PRRX1, FOXP3, TMEM154, PARD3, DNAJC16, KRIT1, ARF1, NOPCHAP1, ASB6, PPP1R3E, ABT1, MED23, RAB22A, FTSJ3, PPFIBP2, CENPI, GNL1, BBLN,
MRPL18, FAM120AOS, CTSC, ZNF175, CCSAP, NPW, RAB4A, ASF1A, RBM5, PAK2, EIF2B3, RAB11A, TOX2, NRK, FDXR, CDADC1, ADARB1, CLTCL1, PKIB, PLPP5, ADK, TTLL4, RPN2, DUSP3, MCM2,
CLMP, RAB2B, NSMCE2

Decreased expression (136):
ZNF699, NUDT10, SLC9A9, CPAMD8, TBC1D8B, NEDD4, C16orf46, ENKD1, DNALI1, ERBIN, ZNF273, CACNB3, NUDT17, NCOR1, STX7, FAM194C, ZC3HAV1L, SPN, TNFSF9, DCHS2, EXOC8, TLN2, FAM81A, FANCD2OS, PAIP1,
RPS19BP1, PDZD7, HOMER1, PANX2, ZNF681, SYT12, C16orf96, FKBPL, PHF20L1, FCSK, CFAP300, COX6B2, LIPI, SLC16A13, JUNB, LOC102723564, SLC5A4, GRHL1, NYAP1, ZNF12, TGFBR3, H2BC17, VSIG10L, TPCN1, GLTP,
CKS2, ONECUT1, EPHA3, TRMT2A, MPND, LYN, DPEP3, AGAP4, TBCA, RWDD2A, ITGA9, MYCN, CFAP44, FBXL3, GRTP1, EDA2R, AEBP2, CORO2A, LRWD1, ZUP1, PACS2, HAS3, LRRC3B, AMFR, H1-1,
SMCR8, ZC3H18, RERE, LCLAT1, SMAD2, APBB1, CTNNA2, FXYD5, PTGR2, COA4, FN1, FMNL2, TIFA, DYNLT5, SIDT2, C19orf85, AP5B1, DISP3, LENG1, NPTXR, FASTKD5, PPP1R17, SYT10, USP19, OTUD1,
CAPN6, UCMA, HCFC2, ZNF688, SLC29A4, RGPD8, PLK2, KLHDC8B, FBXL16, ARHGEF28, HHIPL1, JUN, LAT2, CTDSP1, GMIP, SPIRE2, PPP1R1C, SON, ACOT2, LIPG, MAGEE1, BMF, PPP1R37, SLC25A30, MFSD11,
SEMA6D, IBTK, GPATCH2, KLHL24, ADGRG2, STARD7, ELP3, NUP43, GKAP1, WDR5, DNASE2
